Organism: Homo sapiens
Source: Harmonizome dataset CM4AI KOLF21J CRISPRi Gene Perturbation Atlas
Set type: gene perturbation
Association: gene-gene perturbation associations by differential expression of gene A following perturbation of gene B
Measurement: gene expression by RNA-seq

Increased expression (214):
FGD2, GDNF, NFAM1, FAM86B2, SPINT3, ALPK2, ARSF, ANKRD34A, F7, LILRB4, GSTM5, PNMA5, CHRND, WDR87, SLC26A4, OR52A5, IL22RA1, CX3CL1, FABP1, TM4SF1, PCDH8, DNAJB11, MLNR, BANF2, GPRC5D,
IFITM10, TTC36, A1CF, TMEM156, CLCNKA, CD8A, RAB7B, LPA, OR51A4, SHH, B3GNT8, MPL, MYO1G, CSNK2A3, LOC105378220, KIAA1755, RNASE9, CD86, IHO1, SPATA25, ABO, HTR3C, PARVG, KL, PRDM7,
LRRN4CL, FGFBP2, WNT16, IFIT1B, PROX2, H2BC3, GUCY1A1, VSIR, SELE, GBP3, MCHR1, VN1R1, CEACAM6, SAMD15, S100P, MYOC, LOC390937, FPR1, SLC22A16, RHEX, HRH1, KLRC1, DTL, PARP3, PCDHA3,
OAS2, MAP1LC3C, TFEC, ADGRG1, DMBX1, OR2A12, CCR6, EDAR, NXPE1, IRF5, DNAJC5B, ZCCHC12, RTBDN, GLOD5, PTGIR, SIGLEC16, RSPH10B2, SYNGR4, GPR12, POF1B, CERS3, EDN3, IP6K3, CSF2RB, RSAD2,
PRH2, INSM1, SOSTDC1, VSTM1, PTPN20, HRCT1, RAB40AL, KLK15, TTC16, COX7B2, ENTPD3, RSPH10B, OR10Z1, C20orf144, IGF2, SLC32A1, FAM135B, AQP7, BPIFB3, BPIFB4, HK3, GAL3ST2, MYLK2, ART1, UGT2B17,
CARD9, CARD6, MST1, POTEI, TTC24, CHRM4, ZNF534, RERGL, DRC1, OR11G2, MB, DNAJC22, GJC2, UPK1B, ADGRF5, CXorf58, CAPSL, INSL6, CSNK1A1L, PHOSPHO1, KRT15, PCDHGB2, LAMB3, ZMYND10, LMX1A,
SCGB1A1, ESPNL, ALDH3A1, IER5L, HELZ2, PTPRO, CROT, DPY19L1, HCFC1R1, POFUT2, IQCJ, KANK3, ZAN, USP13, MAP3K7CL, ASCL3, RANBP9, MISO1, DNAJC27, ATP6V0B, SARNP, RIPPLY2, RPUSD1, ATP6V1C2, PARP15,
SLC39A4, INO80D, MFN2, NPSR1, RFPL2, PGLYRP1, NIPSNAP3B, GJA1, SAMD3, WDR90, EFHD2, KHDRBS3, NBPF3, SLC8A3, PWWP2B, DNMT1, MCPH1, GALK1, FMNL1, DNAJC2, RPL41, H1-3, PNN, H2AC12, SMURF1,
CCDC169, SIK2, ZNF207, TSPAN11, MXD1, MCOLN1, SP2, BBS1, MYADM, MAK, ZNF786, CNKSR3, CD2AP, PDS5B

Decreased expression (112):
- TMEM35A (transmembrane protein 35A)
- C16orf86 (chromosome 16 open reading frame 86)
- LYPD1 (LY6/PLAUR domain containing 1)
- ATG4A (autophagy related 4A cysteine peptidase)
- TRPC6 (transient receptor potential cation channel subfamily C member 6)
- ADAMTS14 (ADAM metallopeptidase with thrombospondin type 1 motif 14)
- TTK (TTK protein kinase)
- SHISA7 (shisa family member 7)
- ST8SIA5 (ST8 alpha-N-acetyl-neuraminide alpha-2,8-sialyltransferase 5)
- SHD (Src homology 2 domain containing transforming protein D)
- DISP3 (dispatched RND transporter family member 3)
- EMCN (endomucin)
- SYCP2 (synaptonemal complex protein 2)
- HIGD1C (HIG1 hypoxia inducible domain family member 1C)
- PGAM4 (phosphoglycerate mutase family member 4)
- TMEM235 (transmembrane protein 235)
- ANGPT4 (angiopoietin 4)
- MISP (mitotic spindle positioning)
- WNT3A (Wnt family member 3A)
- HORMAD2 (HORMA domain containing 2)
- NOD2 (nucleotide binding oligomerization domain containing 2)
- MEI1 (meiotic double-stranded break formation protein 1)
- TNFSF13 (TNF superfamily member 13)
- ADGRE3 (adhesion G protein-coupled receptor E3)
- ARSI (arylsulfatase family member I)
- AKR7L (aldo-keto reductase family 7 like (gene/pseudogene))
- NSF (N-ethylmaleimide sensitive factor, vesicle fusing ATPase)
- NPIPA6 (nuclear pore complex interacting protein family, member A6)
- ZAR1L (zygote arrest 1 like)
- FAM163A (family with sequence similarity 163 member A)
- SLC5A11 (solute carrier family 5 member 11)
- FIBIN (fin bud initiation factor homolog)
- FIMP1 (fertilization-influencing membrane protein 1)
- PSPN (persephin)
- ITGAD (integrin subunit alpha D)
- ATP5MGL (ATP synthase membrane subunit g like)
- SMPD1 (sphingomyelin phosphodiesterase 1)
- SLC17A6 (solute carrier family 17 member 6)
- FAM131C (family with sequence similarity 131 member C)
- BRDT (bromodomain testis associated)
- DNAJB13 (DnaJ heat shock protein family (Hsp40) member B13)
- GJD3 (gap junction protein delta 3)
- ANXA9 (annexin A9)
- IGFBP3 (insulin like growth factor binding protein 3)
- EFCAB8 (EF-hand calcium binding domain 8)
- LAT (linker for activation of T cells)
- POP4 (POP4 ribonuclease P/MRP subunit)
- ADAMTS12 (ADAM metallopeptidase with thrombospondin type 1 motif 12)
- ISCA2 (iron-sulfur cluster assembly 2)
- TMEM187 (transmembrane protein 187)
- ALDH1A3 (aldehyde dehydrogenase 1 family member A3)
- MTMR9 (myotubularin related protein 9)
- SIGMAR1 (sigma receptor chaperone 1)
- PIK3CA (phosphatidylinositol-4,5-bisphosphate 3-kinase catalytic subunit alpha)
- FBLN5 (fibulin 5)
- GXYLT2 (glucoside xylosyltransferase 2)
- FBXL16 (F-box and leucine rich repeat protein 16)
- LYPD3 (LY6/PLAUR domain containing 3)
- DHTKD1 (dehydrogenase E1 and transketolase domain containing 1)
- NDUFA8 (NADH:ubiquinone oxidoreductase subunit A8)
- ZNF365 (zinc finger protein 365)
- NCR1 (natural cytotoxicity triggering receptor 1)
- PPP1R9B (protein phosphatase 1 regulatory subunit 9B)
- FBXO4 (F-box protein 4)
- RXFP1 (relaxin family peptide receptor 1)
- SCTR (secretin receptor)
- ANAPC2 (anaphase promoting complex subunit 2)
- CACFD1 (calcium channel flower domain containing 1)
- UBE2C (ubiquitin conjugating enzyme E2 C)
- SRGAP2B (SLIT-ROBO Rho GTPase activating protein 2B)
- CBLN1 (cerebellin 1 precursor)
- CARD10 (caspase recruitment domain family member 10)
- KLHDC8A (kelch domain containing 8A)
- MEP1B (meprin A subunit beta)
- PSTPIP1 (proline-serine-threonine phosphatase interacting protein 1)
- CATSPERD (catsper channel auxiliary subunit delta)
- NKAP (NFKB activating protein)
- NPM3 (nucleophosmin/nucleoplasmin 3)
- MYC (MYC proto-oncogene, bHLH transcription factor)
- CSPG4 (chondroitin sulfate proteoglycan 4)
- ADPRH (ADP-ribosylarginine hydrolase)
- VSIG1 (V-set and immunoglobulin domain containing 1)
- SV2C (synaptic vesicle glycoprotein 2C)
- POMP (proteasome maturation protein)
- SLC2A6 (solute carrier family 2 member 6)
- SMARCD2 (SWI/SNF related BAF chromatin remodeling complex subunit D2)
- GSDMD (gasdermin D)
- ANKDD1A (ankyrin repeat and death domain containing 1A)
- ID3 (inhibitor of DNA binding 3)
- AKR1A1 (aldo-keto reductase family 1 member A1)
- TAB1 (TGF-beta activated kinase 1 (MAP3K7) binding protein 1)
- RARA (retinoic acid receptor alpha)
- COQ8B (coenzyme Q8B)
- PIK3R5 (phosphoinositide-3-kinase regulatory subunit 5)
- PPP2R1A (protein phosphatase 2 scaffold subunit Aalpha)
- ANKRD33B (ankyrin repeat domain 33B)
- EEF1G (eukaryotic translation elongation factor 1 gamma)
- CEP41 (centrosomal protein 41)
- H2BC4 (H2B clustered histone 4)
- TANK (TRAF family member associated NFKB activator)
- RBM7 (RNA binding motif protein 7)
- RPL18 (ribosomal protein L18)
- CCT6B (chaperonin containing TCP1 subunit 6B)
- EMILIN3 (elastin microfibril interfacer 3)
- CEP85L (centrosomal protein 85L)
- LSM4 (LSM4 homolog, U6 small nuclear RNA and mRNA degradation associated)
- ICE1 (interactor of little elongation complex ELL subunit 1)
- GTF2H1 (general transcription factor IIH subunit 1)
- TRIM41 (tripartite motif containing 41)
- F10 (coagulation factor X)
- KLF12 (KLF transcription factor 12)
- ABHD18 (abhydrolase domain containing 18)

Gene list: ERBB4
erb-b2 receptor tyrosine kinase 4. This gene is a member of the Tyr protein kinase family and the epidermal growth factor receptor subfamily. It encodes a single-pass type I membrane protein with multiple cysteine rich domains, a transmembrane domain, a tyrosine kinase domain, a phosphotidylinositol-3 kinase binding site and a PDZ domain binding motif. The protein binds to and is activated by neuregulins and other factors and induces a variety of cellular responses including mitogenesis and differentiation. Multiple proteolytic events allow for the release of a cytoplasmic fragment and an extracellular fragment. Mutations in this gene have been associated with cancer. Alternatively spliced variants which encode different protein isoforms have been described; however, not all variants have been fully characterized. [provided by RefSeq, Jul 2008] (NCBI Entrez Gene Database, 2066)
